Organism: Homo sapiens
Source: CM4AI KOLF21J CRISPRi Gene Perturbation Atlas, Harmonizome

Up-regulated genes (232):
ABCA13, ABCA4, ABI3BP, ACOT12, ADAM20, AGER, AGTR1, AGXT2, ALG10B, ALOX15B, ANKRD20A1, ANXA2R, APOA2, APOL1, APOL6, AQP1, ARHGAP20, ARHGAP33, ARL8A, AWAT1, B3GNT8, BFSP2, BID, BSPH1, BSX,
C1orf105, C1orf185, C1orf232, C2orf72, C4orf17, C6orf118, C9, CCNA1, CD8A, CDC25B, CELF3, CFB, CHCT1, CIAO2A, CIBAR2, CIDEA, CLCNKA, CLEC14A, COPG2, CPLX3, CRHBP, CRYGB, CTSL, CWH43, CYP2C18,
CYS1, CYTH4, DACH2, DCAF12L1, DCTN6, DDX53, DERPC, DMRT1, DNAJC28, DUOX2, E2F8, EBF2, EIF5B, ELOVL4, EMCN, ENTHD1, EPO, EPS8L2, ERVFRD-1, ERVV-1, FAM153A, FIBIN, FIMP1, FMOD, FOXE3,
FOXI2, FOXN4, G3BP1, GAD2, GARIN1A, GCKR, GH1, GHRH, GOLGA6D, GPBAR1, GPR21, GREP1, GSTA2, GTSF1, GYPB, H2BW1, H3-5, HES3, HK3, HLA-DMA, HPDL, HSD11B1, HSPB6, HTR3E, ICAM5,
IDE, IL17D, IL5, ING5, IRF4, ISL1, JOSD1, KCNH3, KCNJ15, LCN15, LCP1, LGALS14, LHPP, LILRA5, LKAAEAR1, LNPK, LRRD1, MAGED4, MAGED4B, MARVELD1, MDN1, MED12L, MEIG1, MTTP, MUC12,
MUC20, MUC22, MUC5AC, MUCL1, MYO1A, NAT16, NIBAN3, NKAP, NLRP3, NLRP6, NMBR, NOTCH1, NOTUM, NPC1L1, NRN1, NRROS, NT5C1A, NTNG1, NTRK2, OR2L2, OTUD6A, OXT, P2RX2, P2RY8, PAGE4,
PCDH8, PDCD1, PGC, PIM3, PIR, PKP1, PON3, PPFIBP1, PPM1B, PRG2, PRICKLE4, PRKD3, PTPN22, RASA4, RBM24, RHOXF2B, RIPOR2, RNASE6, RNF224, RNF39, RXFP2, SASH3, SCNN1D, SCNN1G, SDSL,
SERPINB3, SERPINB5, SFTA2, SH2D3A, SIGLEC11, SIGLEC9, SIM2, SIRPD, SKOR2, SLA, SLC22A14, SLC22A9, SLC25A31, SLC34A1, SLC46A3, SLC5A7, SMIM17, SMPD1, SNRPB, SPAM1, SPATA6L, SPMIP8, SPRR2A, SUV39H2, TAF1C,
TAFA3, TAS2R1, TAS2R42, TBX15, TCEANC2, TDG, TEX13C, TEX29, TLR7, TMEM132C, TMPRSS11D, TNFSF9, TNNI2, TNPO1, TOMM20L, TOP6BL, TRMT61B, TTC9B, TXNDC12, UCP2, ULBP1, UTS2, WDR87, WFDC13, XIRP2,
ZAR1L, ZMYND10, ZNF396, ZNF556, ZNF648, ZNF843, ZNG1F

Silenced gene: DGKE
